Silenced gene: PHETA1
Species: Homo sapiens
Database: CM4AI KOLF21J CRISPRi Gene Perturbation Atlas, Harmonizome

Up-regulated genes (200):
ABCA13, ABCA8, ACSM1, ADAM2, ADAM7, ADAT3, ADGB, ADGRE3, ADH7, ADRA1B, AIPL1, ALB, AMY1A, ANGPTL6, ANKRD54, ASPDH, ASTL, ATG13, ATOH1, AVPR2, B3GNT7, BBS4, BDKRB1, BHLHA9, BOD1L2,
C11orf96, C16orf78, C1QTNF9, C6orf52, C7orf57, C8orf48, CCDC166, CCDC167, CCDC68, CCNE2, CCPG1, CD22, CD27, CD5, CFAP206, CNIH3, CNTNAP1, CPLANE2, CRH, CRYBB3, CRYGA, CYP17A1, CYP3A4, DDOST, DDX56,
DIPK1C, DMRTB1, DYNLRB2, ECM1, EDN2, ELSPBP1, EPHB3, ERICH6B, ERP27, ETV3L, F3, FAM240C, FBXO34, GAREM1, GAS2L2, GBP6, GDF9, GH1, GPI, GPR12, GPR26, GSTM2, GTF3A, H2BC12L, H2BC3,
HAMP, HAVCR1, HBE1, HLF, HRG, HSD17B13, HSPB2, IDI2, IFT122, IL12A, IL22RA1, IL5RA, ITGBL1, ITLN2, KCNA4, KCNA5, KIAA1614, LBH, LCN1, LRRIQ3, LTB4R2, LY6G5C, MAFK, MCCD1, MED12,
MPL, MPP4, MRPL1, MRPL16, MYBPHL, MYCBPAP, NFKBID, NHERF4, NKX6-3, NNMT, NOTCH2NLR, NPIPA8, NPIPB8, NRM, NXT2, OLAH, OR10A2, OR2A1, OR3A3, OR9A2, ORM1, PALMD, PARP10, PAX3, PAX9,
PCDHB6, PDE3A, PDE7B, PHF13, PIGH, POSTN, POTEC, PPEF2, PRODH2, PRR18, PRRX1, PRSS21, PTGER2, PTGIR, PTH1R, PTPN20, PTPN23, RASL12, RETREG2, RGS8, SBSN, SCN5A, SDR9C7, SERTAD2, SIGLEC1,
SIRPB2, SLC12A3, SLC22A11, SLC22A13, SLC25A2, SLC32A1, SPACA3, SPATA4, SPEGNB, SPINK13, SRI, SRPK3, SSTR3, ST6GALNAC1, STK36, TBC1D28, TBC1D3B, TBC1D9, TBX21, TDO2, TEX12, TEX35, TEX36, THTPA, TNFRSF6B,
TNNI1, TOPAZ1, TPH1, TPSD1, TRIB3, TRIM77, TRPM8, UBXN10, UMOD, VAPA, VAX2, WARS2, WNT7B, XKR3, XPNPEP2, XXYLT1, ZACN, ZFYVE1, ZGPAT, ZIC2, ZNF385D, ZNF451, ZNF492, ZNF556, ZP2
